Gene set: HOMER2
Species: Homo sapiens
Database: Harmonizome dataset LINCS L1000 CMAP CRISPR Knockout Consensus Signatures
Description: homer scaffolding protein 2. This gene encodes a member of the homer family of dendritic proteins. Members of this family regulate group 1 metabotrophic glutamate receptor function. The encoded protein is a postsynaptic density scaffolding protein. Alternative splicing results in multiple transcript variants. Two related pseudogenes have been identified on chromosome 14. [provided by RefSeq, Jun 2011] (NCBI Entrez Gene Database, 9455)
Link: https://ncbi.nlm.nih.gov/gene/9455
Set type: gene perturbation
Association: gene-gene associations by differential expression of gene A following perturbation of gene B
Measurement: gene expression by L1000 assay

Increased expression (250):
CXCL14, CDC20, BAMBI, GSTP1, MDFIC, DENND2D, PTGER3, IMPA2, TRIM2, RNASE1, GSTM3, S100A6, NETO2, EFEMP1, SELENOP, GALNT6, DPYD, TGFBR3, ARMCX2, HOXC6, VCAM1, GAS1, HS2ST1, TUBA1A, IMPDH2,
TUBB6, NMU, MPP1, PPIH, MYB, ACAA2, DPYSL3, HSPA13, NPRL2, PDGFD, TMSB15A, KIF14, DCK, DCXR, IGFBP2, CKS1B, ENPP2, KDM3A, DLK1, CEBPA, PEG10, CXCL12, RLIG1, IL1R1, XPO7,
ADO, CGRRF1, HADHA, CEP15, RNF138, WWTR1, SKIC8, COL1A2, ILF2, GCA, SUB1, TFF3, STOML2, SEPHS1, GPD1L, ASPM, ITGB3BP, LAGE3, ANPEP, RAPGEF5, ST6GALNAC5, IL17RB, CCNB2, LY75, SRGN,
CCL13, ANP32E, KLF10, CIAPIN1, BIRC5, NHS, XK, HEPH, PRKCB, TMT1A, SCAND1, AZF1, SLIT2, LYVE1, ACYP1, SELENBP1, FSD1, HNRNPA3, AREG, CPNE1, C7, TMEM106C, ATF1, PLSCR4, LGALS1,
JPT1, SIVA1, RPRD1A, CALR, PSMD10, SLC2A4RG, CD209, HMGB3, RGL1, CEACAM6, UBE2S, LSM2, SPINK1, DLGAP5, CADPS2, LRIG1, GPSM2, HIC2, NFATC3, HOPX, TRIM28, H2AZ1, ZNF606, CYB561, DHRS2,
SOCS5, RPS5, ZCCHC10, RPIA, ZBTB18, TMPRSS4, DIRAS3, LAMP5, USP1, PIGN, WASHC4, TMED5, SCGB2A2, THAP12, SGCE, OLFM4, GGH, SAP30, FHOD1, MT1E, CISH, LDB2, RPP38, RSBN1, SLC46A3,
ICMT, GLS, PLAGL1, C1QB, ECHDC3, STMN1, ECI2, PIMREG, FTO, LSM5, GSTM2, IGF1, RNASEH2A, UCHL1, NUP107, AKAP11, ERG, THYN1, DESI1, ITGAE, HMMR, PITX3, PDGFRA, LAPTM5, SKAP2,
PNMA8A, ACAT2, CRIP1, NME4, DOK5, FASN, HSD11B1, AKR7A2, MME, DNASE1L3, ESPL1, KLHL2, MT1HL1, PDE2A, DCTN3, UBE2C, CDKN3, ASF1B, PBK, EMILIN1, ADIRF, BATF3, CDC45, ERBB2, B3GNT1,
DPM3, LST1, MOK, COL3A1, LRRC40, CSTF2T, GRB7, CHD9, SLC26A3, HAUS4, LBR, CDKN2C, NUDT1, CPM, ICAM2, ALDOB, AMD1, WDTC1, CUEDC2, KPNA2, SPARC, UFM1, SKP1, STOM, CBR4,
PCGF2, HOXB2, PER2, SORBS3, ADGRL2, SETMAR, CLEC10A, PDLIM2, FCHO1, LIG1, TMPO, FABP1, PCK1, RARRES2, EIF4A3, HPGD, HSDL2, CDC7, ZNF274, MRPS16, MAN1A1, CILP, ZBTB5, CYBRD1, TMEM168

Decreased expression (249):
HSPA1A, KRT6A, CXCL8, S100P, CHAC1, PERP, HSPB1, MMP7, HSPA6, MMP1, SERPINB2, ASS1, SAT1, CXCL5, KYNU, DSP, IFI6, MICAL2, KRT13, TFPI2, LCN2, CRYAB, SLPI, TNFSF10, ASNS,
DNAJB6, KRT17, BMP2, KLF9, HMOX1, NPIPB3, TCN1, ATF3, CXCL2, TGFA, CXCL13, SLC7A11, GATA2, HSPB8, NXN, IKZF1, PODXL, COG7, IL1RN, GRIA2, KRT19, YBX3, TGFBI, SERPINA1, CXCL1,
AKR1B10, PDZK1IP1, FYB1, BAG3, ZIC1, ABLIM1, KRT5, AGR2, LEF1, RELB, S100A2, ADAM10, FXR1, TGM2, TNFAIP2, CSTA, SNAI2, CFB, BASP1, IDO1, JAG1, ZHX2, SERPINB8, ERAP2, FN1,
S100A10, KCNJ16, WARS1, NUAK1, ACKR3, PDE4DIP, CHI3L2, AIM2, NKX3-1, S100A8, SLC7A5, ASAP2, CPA3, AP1S2, CYP24A1, FOSB, CCL20, SPRR3, KRT6B, PTCH1, IKBKE, KANK1, FIS1, CDKN1A, RBM34,
MFSD1, FKBP11, DMTF1, JUNB, ADM, GPR87, MYO1B, ABHD4, SORBS2, SLAMF7, NMRK1, PI3, GPRC5A, THBD, SCD5, SALL1, L1CAM, VLDLR, TNFAIP3, RIN2, F5, CTTN, CTSE, GADD45A, LBH,
IRS2, SCEL, MAP7, PARP12, C3, ID1, NRCAM, S100A7, EXT1, KDM5A, HOMER2, CCN3, ALDH3A1, ZNF721, NR4A2, NVL, RRAGD, CST1, IL6, NEAT1, ARL6IP5, KLHL24, TSC22D1, ALDH1A1, WSB2,
DUSP1, ADCY1, TENT5A, ADAM28, GNAS, CLU, SLC2A6, RRBP1, SOD2, CX3CR1, MMP10, HBEGF, SPR, CYP1B1, CUX1, CHST11, FTH1, CD14, TTN, KRT16, DNAJC7, USP47, GALNT2, OSTF1, SOWAHC,
TARS1, IL17RA, EPCAM, EIF5A, MYRF, GPRC5B, ATP6V1C1, ELL2, DST, BMP7, POU2AF1, S100A11, TBC1D8, PGBD5, DCHS1, AGT, ABCC5, JAK2, P4HA2, DOCK9, CRISPLD2, RHOBTB3, PLSCR3, DNASE2, IGHMBP2,
HACD1, DUSP10, SOX9, MAP4K4, LIPG, LRRC1, VAV3, PTP4A1, PHLDA2, CADM1, SERPINE1, PLK2, INSM1, SSX1, DSG2, SERPINB4, SIK1, MICALL1, ST3GAL1, SAMD9, ATP1A2, GPR137B, IER5, TIMP2, MOCOS,
RFC5, SERPINB3, CYBB, GSK3B, COL7A1, YIPF3, TYMP, PIK3C3, EIF3H, IL1B, RABGAP1L, SERPINB5, LTF, TTC17, TP63, DNAJB2, S100A9, TRAF3IP2, GSR, MYOF, FOXE1, ITGAV, PDLIM1, TPM1
